Screen: Cell-essential genes from a targeted transcription factor screen in AsPC-1
Species: Homo sapiens
Database: BioGRID ORCS
Description: this is not a genome-wide screen; the authors screened a targeted kinase domain library in AML versus non-AML cells
Cells: AsPC-1 (Pancreatic Adenocarcinoma Cell Line)
Setup: Timecourse, 12 Doublings
Phenotype: cell proliferation
Library: Human Kinase Domain-Focused CRISPR Knockout Library (CRISPRn, knockout, Cas9)
Format: Pool, negative selection
Genes scored: 479
Analysis: Log2 Fold Change (L2FC)
Hit criterion: Score.1 (CRISPR Score (CS)) < -1.5
Study: Tarumoto Y (2018), PMID 29526696

Hits (36):
- BUB1B (BUB1 mitotic checkpoint serine/threonine kinase B): CRISPR Score (CS) -7.16
- WNK1 (WNK lysine deficient protein kinase 1): CRISPR Score (CS) -6.92
- CSNK1A1 (casein kinase 1 alpha 1): CRISPR Score (CS) -6.64
- AURKB (aurora kinase B): CRISPR Score (CS) -6.61
- CHEK1 (checkpoint kinase 1): CRISPR Score (CS) -6.51
- PRP4K (pre-mRNA processing factor kinase PRP4K): CRISPR Score (CS) -6.4
- CDK7 (cyclin dependent kinase 7): CRISPR Score (CS) -6.25
- ATR (ATR checkpoint kinase): CRISPR Score (CS) -6.22
- CDK1 (cyclin dependent kinase 1): CRISPR Score (CS) -5.89
- CDK9 (cyclin dependent kinase 9): CRISPR Score (CS) -5.72
- AURKA (aurora kinase A): CRISPR Score (CS) -5.52
- TTK (TTK protein kinase): CRISPR Score (CS) -5.32
- TRRAP (transformation/transcription domain associated protein): CRISPR Score (CS) -5.12
- RIOK1 (RIO kinase 1): CRISPR Score (CS) -5.01
- PKMYT1 (protein kinase, membrane associated tyrosine/threonine 1): CRISPR Score (CS) -4.95
- CDK11B (cyclin dependent kinase 11B): CRISPR Score (CS) -4.93
- EGFR (epidermal growth factor receptor): CRISPR Score (CS) -4.88
- PLK1 (polo like kinase 1): CRISPR Score (CS) -4.72
- PLK4 (polo like kinase 4): CRISPR Score (CS) -4.39
- PIK3R4 (phosphoinositide-3-kinase regulatory subunit 4): CRISPR Score (CS) -3.75
- CDC7 (cell division cycle 7): CRISPR Score (CS) -3.56
- CIT (citron rho-interacting serine/threonine kinase): CRISPR Score (CS) -3.5
- CDK12 (cyclin dependent kinase 12): CRISPR Score (CS) -3.49
- WEE1 (WEE1 G2 checkpoint kinase): CRISPR Score (CS) -3.39
- VRK1 (VRK serine/threonine kinase 1): CRISPR Score (CS) -3.32
- MTOR (mechanistic target of rapamycin kinase): CRISPR Score (CS) -3.31
- IGF1R (insulin like growth factor 1 receptor): CRISPR Score (CS) -3.11
- SCYL1 (SCY1 like pseudokinase 1): CRISPR Score (CS) -2.79
- NRBP1 (nuclear receptor binding protein 1): CRISPR Score (CS) -2.29
- RAF1 (Raf-1 proto-oncogene, serine/threonine kinase): CRISPR Score (CS) -2.05
- RIOK2 (RIO kinase 2): CRISPR Score (CS) -1.96
- MAPK3 (mitogen-activated protein kinase 3): CRISPR Score (CS) -1.72
- GAK (cyclin G associated kinase): CRISPR Score (CS) -1.65
- TRPM7 (transient receptor potential cation channel subfamily M member 7): CRISPR Score (CS) -1.62
- CSNK2A1 (casein kinase 2 alpha 1): CRISPR Score (CS) -1.58
- ILK (integrin linked kinase): CRISPR Score (CS) -1.58
